# BRD-A35033682_-666_MCF7_6.0_h_10.0_um

Organism: Homo sapiens
Source: Harmonizome dataset LINCS L1000 CMAP Signatures of Differentially Expressed Genes for Small Molecules
Set type: small molecule perturbation
Association: gene-small molecule associations by differential expression of gene following small molecule perturbation
Measurement: gene expression by L1000 assay

Increased expression (42):
- ANOS1 (anosmin 1)
- ABCB6 (ATP binding cassette subfamily B member 6 (LAN blood group))
- HMOX1 (heme oxygenase 1)
- BHLHE41 (basic helix-loop-helix family member e41)
- IL1R2 (interleukin 1 receptor type 2)
- CLU (clusterin)
- PLAT (plasminogen activator, tissue type)
- MAT2A (methionine adenosyltransferase 2A)
- CHI3L1 (chitinase 3 like 1)
- HSD11B1 (hydroxysteroid 11-beta dehydrogenase 1)
- SYNM (synemin)
- RETREG2 (reticulophagy regulator family member 2)
- TNS1 (tensin 1)
- DIRAS3 (DIRAS family GTPase 3)
- SLC7A11 (solute carrier family 7 member 11)
- STC1 (stanniocalcin 1)
- TSPAN8 (tetraspanin 8)
- VCAM1 (vascular cell adhesion molecule 1)
- C1S (complement C1s)
- CLDN18 (claudin 18)
- NTRK2 (neurotrophic receptor tyrosine kinase 2)
- KAZN (kazrin, periplakin interacting protein)
- AK4 (adenylate kinase 4)
- KDM5D (lysine demethylase 5D)
- TNC (tenascin C)
- NIBAN1 (niban apoptosis regulator 1)
- SCD (stearoyl-CoA desaturase)
- SOX9 (SRY-box transcription factor 9)
- PTN (pleiotrophin)
- RNF167 (ring finger protein 167)
- ETV5 (ETS variant transcription factor 5)
- CD58 (CD58 molecule)
- SATB1 (SATB homeobox 1)
- FABP5 (fatty acid binding protein 5)
- KLK11 (kallikrein related peptidase 11)
- FABP7 (fatty acid binding protein 7)
- AMDHD2 (amidohydrolase domain containing 2)
- MSMO1 (methylsterol monooxygenase 1)
- GSTA4 (glutathione S-transferase alpha 4)
- PKIG (cAMP-dependent protein kinase inhibitor gamma)
- CFD (complement factor D)
- PLPP3 (phospholipid phosphatase 3)

Decreased expression (32):
1060P11.3, ALB, ANK3, APOH, ARNT2, BEX3, CAST, CHFR, CRIP1, CYP1B1, DERA, DIPK1A, ECH1, ECM1, EIF5B, FNTA, FOLR1, GRB7, H2BC8, HPGD, ID1, MECOM, MFAP5, ORM1, PCK1,
PLA2G4A, RAI14, RGCC, SCGB1D2, SCGB2A1, SPINK1, ZNF395
